# AC009948.5-ASO_G0223960_08-DEGs

Organism: Homo sapiens
Source: Enrichr library FANTOM6 lncRNA KD DEGs
Set type: genes differentially expressed after knockdown, knockout, mutation or overexpression of the named gene
Resource: https://fantom.gsc.riken.jp/6/

Up-regulated or higher (56):
- FAM110A (family with sequence similarity 110 member A)
- NUDT12 (nudix hydrolase 12)
- THAP6 (THAP domain containing 6)
- ZNF804A (zinc finger protein 804A)
- KCTD9 (potassium channel tetramerization domain containing 9)
- INSYN2B (inhibitory synaptic factor family member 2B)
- ADGRG6 (adhesion G protein-coupled receptor G6)
- NUP37 (nucleoporin 37)
- LINC00707 (long intergenic non-protein coding RNA 707)
- MINPP1 (multiple inositol-polyphosphate phosphatase 1)
- MCAM (melanoma cell adhesion molecule)
- C1QTNF2 (C1q and TNF related 2)
- MMP3 (matrix metallopeptidase 3)
- F3 (coagulation factor III, tissue factor)
- S1PR1 (sphingosine-1-phosphate receptor 1)
- DNAJB4 (DnaJ heat shock protein family (Hsp40) member B4)
- SERPINE1 (serpin family E member 1)
- RCC1 (regulator of chromosome condensation 1)
- MIR3193 (microRNA 3193)
- MTRF1 (mitochondrial translation release factor 1)
- SLFN12 (schlafen family member 12)
- HSPA1B (heat shock protein family A (Hsp70) member 1B)
- RIOX1 (ribosomal oxygenase 1)
- UCP2 (uncoupling protein 2)
- CCDC85C (coiled-coil domain containing 85C)
- POLR2B (RNA polymerase II subunit B)
- NCAPH2 (non-SMC condensin II complex subunit H2)
- RNVU1-6 (RNA, variant U1 small nuclear 6)
- BDKRB1 (bradykinin receptor B1)
- CTSC (cathepsin C)
- OBI1 (ORC ubiquitin ligase 1)
- HMMR (hyaluronan mediated motility receptor)
- LINC00910 (long independently transcribed non-coding RNA 910)
- OXTR (oxytocin receptor)
- ESD (esterase D)
- SNHG1 (small nucleolar RNA host gene 1)
- XRCC4 (X-ray repair cross complementing 4)
- CUL4B (cullin 4B)
- ANKRD1 (ankyrin repeat domain 1)
- FAABTP (fatty acid amide binding transmembrane protein)
- NUSAP1 (nucleolar and spindle associated protein 1)
- FRRS1 (ferric chelate reductase 1)
- DLGAP5 (DLG associated protein 5)
- IL7R (interleukin 7 receptor)
- PDCD1LG2 (programmed cell death 1 ligand 2)
- ADRB2 (adrenoceptor beta 2)
- NCEH1 (neutral cholesterol ester hydrolase 1)
- HAS2 (hyaluronan synthase 2)
- FAM99B (family with sequence similarity 99 member B)
- MTFR2 (mitochondrial fission regulator 2)
- RAB38 (RAB38, member RAS oncogene family)
- SAMD9 (sterile alpha motif domain containing 9)
- DUSP1 (dual specificity phosphatase 1)
- WDR74 (WD repeat domain 74)
- TMEM116 (transmembrane protein 116)
- ADAMTS6 (ADAM metallopeptidase with thrombospondin type 1 motif 6)

Down-regulated or lower (37):
- PTPRU (protein tyrosine phosphatase receptor type U)
- VEGFA (vascular endothelial growth factor A)
- SNED1 (sushi, nidogen and EGF like domains 1)
- FAM20A (FAM20A golgi associated secretory pathway pseudokinase)
- HACE1 (HECT domain and ankyrin repeat containing E3 ubiquitin protein ligase 1)
- PRSS12 (serine protease 12)
- LYPLAL1 (lysophospholipase like 1)
- SC5D (sterol-C5-desaturase)
- PGLS-DT (PGLS divergent transcript)
- SLC25A36 (solute carrier family 25 member 36)
- FADS1 (fatty acid desaturase 1)
- RAB27B (RAB27B, member RAS oncogene family)
- MOSPD3 (motile sperm domain containing 3)
- LRRN4CL (LRRN4 C-terminal like)
- MLKL (mixed lineage kinase domain like pseudokinase)
- RPS15P4 (ribosomal protein S15 pseudogene 4)
- PPIEL (peptidylprolyl isomerase E like (pseudogene))
- FUOM (fucose mutarotase)
- TRAPPC6A (trafficking protein particle complex subunit 6A)
- MAML3 (mastermind like transcriptional coactivator 3)
- AZIN2 (antizyme inhibitor 2)
- ARHGAP6 (Rho GTPase activating protein 6)
- PCSK9 (proprotein convertase subtilisin/kexin type 9)
- PLEKHG1 (pleckstrin homology and RhoGEF domain containing G1)
- KDM7A (lysine demethylase 7A)
- PRC1-AS1 (PRC1 antisense RNA 1)
- WIPI1 (WD repeat domain, phosphoinositide interacting 1)
- RASA2 (RAS p21 protein activator 2)
- C8orf82 (chromosome 8 open reading frame 82)
- FAM43A (family with sequence similarity 43 member A)
- JSRP1 (junctional sarcoplasmic reticulum protein 1)
- MOXD1 (monooxygenase DBH like 1)
- TCEA3 (transcription elongation factor A3)
- IL1R1 (interleukin 1 receptor type 1)
- ATAD3B (ATPase family AAA domain containing 3B)
- CHROMR (cholesterol induced regulator of metabolism RNA)
- REV3L (REV3 like, DNA directed polymerase zeta catalytic subunit)
